Organism: Homo sapiens
Source: Harmonizome dataset Carcinogenome Chemical Perturbation Carcinogenicity Signatures
Set type: small molecule perturbation
Association: gene-small molecule perturbation associations by differential expression of gene following small molecule perturbation
Measurement: gene expression by L1000 assay

Increased expression (493):
CDPF1, DNAJB2, LRP10, RGS2, CHAC1, WIF1, FHL2, MTHFD2, DUSP14, NOTCH1, INPP1, ADRB2, BLCAP, AGR2, ABCB6, MICALL1, CCDC92, TXLNA, POLD4, STAMBP, PHLDA3, FDXR, AARS1, DDB2, FAT1,
ASNS, INTS3, RALGDS, PCK2, SKIC2, CARS1, EPS8L2, ZCCHC8, NOL3, SLC7A11, GARS1, SLC2A6, ZMAT3, SYNE2, TUFT1, PYCR1, AEN, HERPUD1, KPTN, TMEM40, PSAT1, YARS1, SPG11, ACAA1, CALCOCO1,
GCC1, BAX, FYN, VPS11, AMOTL2, TMEM131, MUC13, MVP, SLC67A1, PYCARD, ITPKC, SLC3A2, KLHL21, HERC6, ARAP1, COG4, WHRN, TIGAR, ST6GALNAC2, RETREG2, COMP, RABGGTA, VPS9D1, ATF4, MARS1,
RAB3GAP1, EPHA2, RAB11FIP5, OXSR1, RNF220, BDKRB2, TRIB3, CEMIP2, ABHD4, PHGDH, MAP6D1, TNFRSF10B, CHIC2, CNKSR1, CXCR4, ZDHHC11B, PGPEP1, CTC1, MARK4, RAB5B, DAPL1, METTL25B, LOC128125814, TMEM94, PLA2G15,
TP53I3, KRT34, CEBPG, RRS1, SLC30A1, XPOT, SLC1A5, ORAI3, KDM5A, PHF21A, SIN3B, NLRX1, HMOX1, P4HA2, TXNRD1, ATG9A, RPS27L, COPG1, SERPINE1, SH3BP4, RABAC1, TRIAP1, ALDH3B1, CNPPD1, TES,
SESN1, THBS3, TERF2IP, PAPSS1, PLK3, VPS8, SPATA20, CANT1, STC2, SLC16A6, TMUB2, RTF2, MOK, ABCC5, TOM1, POMT1, FES, TRAPPC12, AVPI1, MAPK13, GAS6, COLGALT2, CYB5R1, PPCDC, LOC102724428,
GDPD5, SNCA, VSIG2, NUPR1, NADSYN1, SLC1A4, SLC50A1, APH1A, RAB11FIP2, CDK5RAP3, RAP1GAP2, ADO, PPCS, TSC1, FSTL3, XPC, INPP5D, ADCY7, NXPE3, CASZ1, SARS1, CHMP4B, YTHDF3, SLC75A1, CPT1B,
WDR11, PPP2R5B, VAT1, FAM50A, NBEAL2, PDLIM2, NEDD9, DYRK3, VLDLR, PSG5, STXBP2, IST1, ISG15, KRT6A, LTBR, DNMBP, PPP1R13L, GRN, HECTD3, MINDY1, TICAM1, SULT2B1, GSE1, PARP12, STXBP1,
LMTK1, ICAM4, YBX3, SLC12A4, ABCA12, ERCC6, STAT2, TBX21, LRRC47, NUAK2, SLC6A9, TRIM8, CSTA, RBMS2, CMTR1, ARHGEF5, SUGCT, TRIP12, RAP1GAP, CASP2, TMEM127, ALDH2, UBE4A, NELFA, INPPL1,
METTL22, SHMT2, GIPC1, RBCK1, CRY2, KLHDC4, NISCH, STARD5, KDM4A, PSEN1, GOLGA8N, TTC4, NUDT18, AP5Z1, TOB1, FGF9, DCTN1, PRSS8, IER5, CLBA1, ELAC2, IRF6, CAMTA2, TRIM16, ANO10,
STUB1, DENND10, WFS1, GPR87, MINDY3, NRBF2, PLD2, SMG5, GCNT3, NCSTN, TRIT1, TARS1, IFRD1, TMEM80, TCEA2, UFM1, INPP4B, TPCN1, CALCOCO2, AP1G1, ATP5IF1, ZBED2, COL4A5, RNF43, ZNF783,
ZNF197, PIGV, FOSL2, LIMK2, ARFGAP1, CTSZ, DNASE1L1, EML2, LRRC8D, ASCC3, ADGRE5, BSDC1, RNPEPL1, FOXO4, CDK18, POMT2, ATF3, PINK1, OSBPL2, TFE3, GMPPA, HDLBP, MKNK1, TNIP1, KATNIP,
TBX2, IFI6, STAP2, ATXN2, PTPN1, TRIM22, SMAD3, ULBP2, DDR1, MISP, MTX1, OSBPL9, PTPN6, SSH3, EDF1, BBC3, RRAGC, NECAP1, SPAG1, TNFRSF1B, CLCA2, SMARCAL1, STK16, VPS37C, PTK6,
MAPK3, FHIP2B, MAP3K9, TPPP3, LARP6, SERPINB8, HTR1F, SMPD3, GNL2, ACTMAP, PSG6, NRDC, ADAM17, TGFA, MICAL1, GBA1, DENND4B, MX2, PAAF1, DDX42, PSTPIP2, CLDN1, MED13L, SPEG, TBC1D2,
BTG1, FBXW7, TACC2, NPC1, POMGNT1, ARHGEF10L, CADM1, DKK1, SCD5, RUSC2, TRIM31, SPINT2, SPATA2L, CDC16, DUSP10, SLC9A1, ZBTB48, ALDH3A1, PROP1, TMEM59, OAS2, LOC114841035, TM9SF3, ABCB9, GABARAPL1,
YTHDC1, SDK2, TTLL3, LOXL1, SPI1, COL9A2, AGAP4, GTF3C1, ANXA4, FKRP, PPP4R1, BABAM2, EFHC1, NOP10, NMRK1, PLK2, NARS1, VILL, IL17RA, SQSTM1, CNTN2, NCF2, FOSB, FBXO2, LRRC41,
ABCF3, HECTD4, BCL2L1, APOL6, HDAC4, MDM2, LOC128125822, CSRNP2, ZNF79, OLFML2A, GPBP1L1, UBAP2, MYT1, THSD1, PPP1R15A, BBS1, PLEKHO2, KRT6B, MAN1B1, NAXD, FGF17, IPPK, TNFRSF10D, LRRC36, EDEM1,
JMJD1C, UBTD1, NCBP3, GAK, UBE2Q1, KRT5, KMT5B, STK25, RAB38, TBC1D3G, CLTB, AP1S1, RNF41, SERPINB7, ZNF212, HMGCL, JAG2, PPL, HBEGF, SCAF8, GRB10, CD7, FAM246A, GPC1, ARHGAP1,
NECTIN2, ARCN1, PNPLA6, MXRA5, EIF4EBP1, SLC25A2, ADGRG1, EIF4G3, EML3, SCRIB, RSPH10B2, ARID3A, OSR2, LOC122526780, THRAP3, BCL2L13, NPIPB5, HHAT, ITGAM, SUPT5H, CHRNB1, PRAF2, MKRN1, TMEM212, TMBIM1,
CDR2L, ANKZF1, FBXO42, PTGS2, DGKA, RAB11FIP1, SPAG7, HS1BP3, ABCA7, PAMR1, TM2D1, ZNF592, DAPP1, HBA1, CDH22, DKK3, RAPGEF3, LAMB3

Decreased expression (494):
UBE2C, CDC20, CDC45, AURKB, PLK1, CCNB2, KIF20A, LBR, STMN1, CCNA2, PSRC1, KIF14, CDK1, BIRC5, TOP2A, POLE2, NCAPD2, DCK, EZH2, ASPM, DEPDC1, PSMG1, HSPA8, NUSAP1, SPC25,
HMMR, MCM3, MYBL2, KIF4A, HAT1, NT5DC2, KIF18B, NCAPH, ATAD2, ASF1B, FBXO5, MRPL19, KIF11, CBR3, CDCA3, CENPA, KIF15, AURKA, RPA3, TPX2, NUP85, PIMREG, RFC2, PARP2, CDKN3,
GMNN, CCNB1, CCNF, FEN1, HJURP, MCM5, HMG20B, HACD3, GINS2, PARP1, DLGAP5, SH3D19, ALDOC, MSH2, PBK, MAD2L1, CENPQ, PPP2R3C, SMC4, YKT6, NDC80, TROAP, POLR3K, ETFB, MKI67,
CDC6, EXO1, INSIG1, CDCA4, SPDL1, NCAPG2, GTSE1, DHFR, OIP5, LDHD, CENPN, RRM2, SUV39H1, DONSON, NEIL3, PARPBP, RACGAP1, TK1, LSM6, KIF22, HOXA5, MIS18A, ARHGAP11A, TTK, RFC3,
EXOSC9, TACC3, NEK2, ZBED8, DBF4, GEMIN2, FIRRM, SNRPA, GINS1, CENPI, CDC25C, NUP93, RRM1, DNMT1, HADH, FOXM1, DSN1, ERCC6L, PTTG1, CEP55, APOO, KIF18A, MANF, CDK4, ABCC4,
KIF23, DTYMK, VRK1, RBL1, ITGB3BP, POLA2, SHCBP1, UBR7, KIFC1, RPIA, MCM7, CETN3, CDT1, HMGB2, HDAC2, MCM10, CDC7, RPP30, BUB1B, FANCI, CLIC2, USP39, E2F8, SKA1, NUBP2,
MOCS2, ELP4, CHAF1A, HSPD1, BPHL, DEK, WDHD1, SLC25A5, CENPF, ATG5, POLD1, TRMT5, POGLUT2, RFC4, CHAF1B, GUCY1A1, DSCC1, GINS3, CDCA8, TMPO, MCM6, SRSF2, CBX3, CENPS-CORT, TOMM34,
RAB27A, BORA, RMI1, GEMIN6, NUP37, ADD3, HMGN1, MAT2B, ZNF267, DNAJA3, COX16, CASP8AP2, DDX46, MCM4, SPAG5, RFC5, MEX3D, UBE2S, PRC1, CDKN1B, ZNF83, PAFAH1B3, ERGIC2, XRCC6, VBP1,
USP1, NUP54, ILF2, MSH6, NUP62, TCERG1, SOBP, TSPAN3, CENPE, ZDHHC6, UCHL5, MSMO1, DNM1L, MMP9, APEX1, FBL, KLHDC3, BCAP29, ANAPC10, AIDA, CDC23, SAP30, TOPBP1, UGP2, NCAPG,
CTSO, TMA16, ELOVL6, YEATS4, SCML1, CENPM, TEX30, HSP90AB1, CD320, DARS2, TPK1, TDO2, TMEM50B, ENY2, CKS1B, DNAJC9, ATAD5, GFPT2, TDP1, ABHD3, CYCS, BRCA1, ATP1B1, ITGAE, MDH1,
GPHN, PSMC3, H2AX, TUBG1, TIMM9, RBMX, SNRNP25, PHOSPHO2-KLHL23, XPNPEP1, CCNK, IPO7, NEMP1, GOLT1B, PCLAF, HELLS, RANBP1, KIAA0586, NCAPD3, SELENOT, MXD3, PRKD3, PSMA2, CCT4, COMMD10, GPN3,
ZMYM1, ZWINT, HMGB1, JMJD6, HNRNPAB, PLP2, BLM, TUBGCP4, MTERF3, BRIX1, CDK2, TRAIP, CNOT8, LSAMP, PLK4, CLCC1, POLE, TIPIN, ARL6IP1, H1-3, LOC124905557, NUP88, SUV39H2, COQ3, FKBP5,
HOXA2, HOXD10, GMCL1, HMGN2, CCNE2, NUP43, FBN1, ADGRB3, TIA1, TBC1D15, LSM3, CKAP2, GLRX5, MPHOSPH9, RBBP7, PMP2, GNL3, ZNF253, CNDP2, ASF1A, DCTPP1, PSMA1, MIS18BP1, MMD, LMNB1,
ARC, E2F1, HMGCS1, TUBB6, POLA1, LSM5, AUH, TTC33, TIMM8A, POLE3, RTCB, MRPL4, AMDHD2, NUDT21, TRAPPC13, PTGES3, POLK, GUCY1B1, SLC25A10, RAD51AP1, EPB41L2, SMC3, PFAS, NID2, H2AZ1,
MATR3, SIVA1, NUP155, CCNH, XRCC4, PRRX1, GTF2A2, LOC102724594, ECT2, ETV1, PGRMC1, PTBP1, RFWD3, NUS1, MRPL12, DPY19L4, TFPI, NSD2, ECHDC1, PRMT3, LAMB1, C1QL1, CENPU, CDKN2C, H2AZ2,
SLAMF8, LDHB, SMAD9, LIFR, NSA2, DDX50, METTL4, ISOC1, RAD54B, MRPL39, NSMCE4A, SLC37A4, ELAVL1, IL13RA1, KIF2A, SNRPA1, MIS12, WDR76, HOXD11, POLR2E, ABCE1, TUBD1, DNAJC24, PKIA, PPWD1,
EIF4E, ZNF207, ZNF587B, YAF2, GMPPB, RSBN1, RNF130, RRP15, ANP32E, TSEN2, FANCA, DPYD, MRPS27, SLCO2B1, COL6A2, MRPS7, PCMT1, RBM14-RBM4, ENPP2, CNTLN, CTNNAL1, TNFAIP6, HSP90AA1, PLAT, IDI1,
HNRNPA3, PCBP1, APEH, PSMD6, PDLIM3, PDIA3, H1-10, IFI16, AP2M1, SNRPD2, MRPL17, SRSF10, CEP192, MEIS2, LARP7, MAPK9, QARS1, THOP1, TXLNG, CMC2, CKS2, EIF2S1, RBP1, PPP6R1, TMX1,
RPS6KA3, PRIM1, PSMA3, GLO1, HAUS3, ID4, PRPF31, GPR20, SMN2, DPM2, PDIA6, TMEM38B, MAP7D3, NEK4, PRMT1, FZD4, ANKRD10, GDF10, SUPT16H, CADPS2, PDE8B, FANCG, GALP, PDSS1, GIN1,
LSM2, CS, MMP13, BLMH, TMED5, OSGEP, DTL, TMEM109, GET3, TNIK, ZFP37, SPARCL1, RPRD1A, LTF, EML4, PSMD8, TP53RK, DUT, CDK14

Set: CRCGN016_MCF10A.WT.HP_24H:A21
n-hydroxy-2-acetylamino?fluorene 11.1 um perturbation at 24 h in MCF10A.WT.HP (Carcinogenome)
